Silenced gene: ADCY9
Species: Homo sapiens
Database: CM4AI KOLF21J CRISPRi Gene Perturbation Atlas, Harmonizome

Up-regulated genes (221):
ABCC11, ABLIM3, ACE2, ADGRF4, AGXT2, AIRE, AMHR2, APOL3, AQP1, AQP6, ARHGAP11A, ARHGAP15, ARHGAP40, ARL13A, AZU1, B4GALNT1, BDKRB1, BECN1, BIN2, BLTP3B, BMP3, BRD7, BRIP1, C1orf162, C1orf87,
C2orf78, CA3, CACNG1, CACNG3, CCDC178, CCR4, CD80, CDH5, CEACAM19, CEACAM8, CFP, CHAD, CHRDL2, CHRFAM7A, CLDN22, CLIP4, CNTD1, COL9A3, COXFA4L3, CXCL1, DCPH1, DDI1, DDX17, DEFB108B, DES,
DGCR6, DND1, DUSP15, DYM, ECHDC2, EDARADD, EDDM3A, EIF4G3, ELOA2, ENDOU, EOMES, EPB42, EPCIP, ERICH4, FAM90A1, FGA, FOLR3, FOXR1, FPR1, FRAS1, FZD1, GALC, GARIN5B, GIPC3, GJB5,
GJC2, GOLGA8T, GOLPH3, GORAB, GPATCH1, GPR22, GREM1, GYS2, H3-5, HAAO, HEXB, HGD, HHEX, HMMR, IFIH1, IFNAR1, IMPG2, IRX1, ITGB7, IYD, KDELR2, KIAA0319L, KIF3B, KLHL33, KLRK1,
KRT19, LEP, LHFPL4, LHX8, LIPJ, LRIG2, LRRC10B, LRRC14B, LRRC25, LRRC32, LRRK2, LRRTM2, MAEL, MAGEA2B, MAMLD1, MED13L, MFAP5, MGAT4D, MSN, MTTP, MUC22, MUCL3, NCKAP1L, NDOR1, NR1H4,
NRARP, NUTM2G, NWD2, OC90, OPA1, OPRL1, OR1C1, OR6B1, OTOS, OXR1, P2RY8, P3H2, PADI4, PAGE4, PAX3, PIN1, PLD1, PLET1, PLIN4, PNLIPRP3, PNMA8B, PNPLA1, PRDM12, PRTN3, PSORS1C1,
PTPN3, R3HDM1, RELN, RFC2, RGMA, RIMBP2, RPL3L, RPSA2, RUFY4, SACS, SAYSD1, SCGB3A2, SCNN1G, SELP, SEMA6A, SERPINB2, SERPINB7, SI, SIRPG, SLC12A7, SLC20A2, SLC25A41, SLC25A45, SLC26A1, SLC2A2,
SLC2A5, SLC32A1, SLC35D3, SLC45A2, SLC51B, SLC6A1, SLC9C2, SLFN12L, SMIM22, SMIM31, SNTN, SOAT2, SPATA17, SPATA3, SPATA31E1, SPEF1, SPHK1, STING1, STKLD1, STX11, SULT2A1, SYCE3, SYT8, TAS2R46, TBC1D8,
TBX10, TEX101, TGM7, TIMD4, TMEM220, TMPRSS7, TRPC7, TSPAN19, TTC36, UFSP1, UNC45B, UPF2, USP17L7, VSIR, XKRX, ZBTB16, ZNF174, ZNF225, ZNF441, ZNF471, ZNF556
